Organism: Homo sapiens
Source: Harmonizome dataset DeepCoverMOA Drug Mechanisms of Action
Set type: drug perturbation
Association: gene-small molecule associations by differential expression of gene following small molecule perturbation
Measurement: protein expression by mass spectrometry

High expression (100):
APOB, DNAH12, FGFBP1, PPARGC1B, HMGCS1, C5, DOCK11, HMCN1, PCSK9, KIF20A, C7, TROAP, IGFBP2, SMTN, CST6, IGFBP6, ITM2B, SBSN, FDFT1, PSRC1, KIFC1, AURKA, NCOA4, GAS2L3, IDI1,
CKAP2, SGO2, RNF149, FGB, CDKN1A, TSPAN3, CST3, AZGP1, CDCA8, NDFIP1, ASPM, CDT1, BIRC5, TP53, UBE2S, VGF, INCENP, MSMO1, C15orf61, F5, POLR3H, HSD17B7, SPINT2, PLPP3, TNFRSF10D,
ZNF296, PRC1, KMT5A, TMEM59, KIF18A, KIF23, BTBD3, DLGAP5, MCPH1, MRPL53, BSN, CD63, CYP51A1, HBA1, APOE, AGAP1, CKM, PLK1, FN1, TDG, TPX2, PSAP, FAS, LAPTM4A, PRG4,
DAP, PLXNB1, MVK, MORF4L2, LTBR, AKR1C2, TIMP1, SHCBP1, MVD, COL14A1, PTTG1IP, NBR1, ANLN, SC5D, CLU, FSTL1, ETS2, ZNF689, KIF11, CENPF, CPA4, FTH1, H1-0, CPN1, ERG28

Low expression (100):
- ZC3H12C (zinc finger CCCH-type containing 12C)
- FANCM (FA complementation group M)
- CCNA2 (cyclin A2)
- CCDC71 (coiled-coil domain containing 71)
- JDP2 (Jun dimerization protein 2)
- SNX8 (sorting nexin 8)
- CCDC170 (coiled-coil domain containing 170)
- CLSPN (claspin)
- ZNF616 (zinc finger protein 616)
- CEP78 (centrosomal protein 78)
- ZDHHC5 (zDHHC palmitoyltransferase 5)
- ZNF664 (zinc finger protein 664)
- DDX52 (DExD-box helicase 52)
- EXO1 (exonuclease 1)
- TACC1 (transforming acidic coiled-coil containing protein 1)
- SOX4 (SRY-box transcription factor 4)
- TRAK2 (trafficking kinesin protein 2)
- PDCD11 (programmed cell death 11)
- PALM2AKAP2 (PALM2 and AKAP2 fusion)
- SCARA3 (scavenger receptor class A member 3)
- PPL (periplakin)
- PDLIM2 (PDZ and LIM domain 2)
- DDX10 (DEAD-box helicase 10)
- FBXO5 (F-box protein 5)
- KIAA0753 (KIAA0753)
- MIDN (midnolin)
- SENP1 (SUMO specific peptidase 1)
- SH3RF2 (SH3 domain containing ring finger 2)
- DDX49 (DEAD-box helicase 49)
- RRP36 (ribosomal RNA processing 36)
- ISG20L2 (interferon stimulated exonuclease gene 20 like 2)
- SINHCAF (SIN3-HDAC complex associated factor)
- RRM2 (ribonucleotide reductase regulatory subunit M2)
- BMS1 (BMS1 ribosome biogenesis factor)
- RASSF3 (Ras association domain family member 3)
- ZNF770 (zinc finger protein 770)
- RGPD5 (RANBP2 like and GRIP domain containing 5)
- ZNF768 (zinc finger protein 768)
- RGPD8 (RANBP2 like and GRIP domain containing 8)
- EVPL (envoplakin)
- ZNF317 (zinc finger protein 317)
- SUN2 (Sad1 and UNC84 domain containing 2)
- MCM10 (minichromosome maintenance 10 replication initiation factor)
- SRFBP1 (serum response factor binding protein 1)
- CCDC137 (coiled-coil domain containing 137)
- GLI2 (GLI family zinc finger 2)
- KANK2 (KN motif and ankyrin repeat domains 2)
- GBF1 (golgi brefeldin A resistant guanine nucleotide exchange factor 1)
- ATAD2 (ATPase family AAA domain containing 2)
- MT2A (metallothionein 2A)
- CCDC112 (coiled-coil domain containing 112)
- S100PBP (S100P binding protein)
- CCNE2 (cyclin E2)
- CRIPT (CXXC repeat containing interactor of PDZ3 domain)
- FAM219A (family with sequence similarity 219 member A)
- ANKMY2 (ankyrin repeat and MYND domain containing 2)
- RBM28 (RNA binding motif protein 28)
- ZFAND5 (zinc finger AN1-type containing 5)
- EHBP1 (EH domain binding protein 1)
- RHOBTB3 (Rho related BTB domain containing 3)
- SGMS1 (sphingomyelin synthase 1)
- MIEF2 (mitochondrial elongation factor 2)
- NOC3L (NOC3 like DNA replication regulator)
- ZNF395 (zinc finger protein 395)
- FEM1C (fem-1 homolog C)
- ONECUT3 (one cut homeobox 3)
- UTP11 (UTP11 small subunit processome component)
- FAM133B (family with sequence similarity 133 member B)
- SDC1 (syndecan 1)
- CEP57 (centrosomal protein 57)
- RPGRIP1L (RPGRIP1 like)
- ZIC2 (Zic family zinc finger 2)
- SLF2 (SMC5/6 complex localization factor 2)
- OLFM2 (olfactomedin 2)
- MCC (MCC regulator of Wnt signaling pathway)
- ZNF740 (zinc finger protein 740)
- CYP24A1 (cytochrome P450 family 24 subfamily A member 1)
- SLC5A3 (solute carrier family 5 member 3)
- FYTTD1 (forty-two-three domain containing 1)
- WDR46 (WD repeat domain 46)
- ATF6 (activating transcription factor 6)
- DZIP3 (DAZ interacting zinc finger protein 3)
- DIAPH3 (diaphanous related formin 3)
- EPN3 (epsin 3)
- RPL7L1 (ribosomal protein L7 like 1)
- SIMC1 (SUMO interacting motifs containing 1)
- FNIP1 (folliculin interacting protein 1)
- FRMPD3 (FERM and PDZ domain containing 3)
- BMAL1 (basic helix-loop-helix ARNT like 1)
- RBM23 (RNA binding motif protein 23)
- ZCCHC9 (zinc finger CCHC-type containing 9)
- PITPNM1 (phosphatidylinositol transfer protein membrane associated 1)
- BCAP29 (B cell receptor associated protein 29)
- HYLS1 (HYLS1 centriolar and ciliogenesis associated)
- SPIDR (scaffold protein involved in DNA repair)
- EHF (ETS homologous factor)
- MTSS2 (MTSS I-BAR domain containing 2)
- NIFK (nucleolar protein interacting with the FHA domain of MKI67)
- PDCD4 (programmed cell death 4)
- CDC25B (cell division cycle 25B)

Gene set: GSK-923295
Link: https://pubchem.ncbi.nlm.nih.gov/compound/46898058
